CPC001 HCC515 24H-taxol-10.0
Homo sapiens, Enrichr library LINCS L1000 Chem Pert

Set type: genes differentially expressed after treatment with a drug or compound
Resource: https://clue.io/

Up-regulated or higher (75):
CUL9, CDC14B, CCL25, LEPR, YME1L1, TBC1D1, ITGA4, GPATCH3, ARHGEF40, HTR5A, JPT2, HAVCR1, ACSL1, ANXA2P1, CDH18, OR2W1, CDHR1, DAXX, ASB1, PNLIPRP2, RNMT, ATP6V0A1, COQ8A, BCL7C, CHRDL1,
ARHGAP25, NTRK2, GNB5, IQGAP1, TCHH, CCDC30, COPS7B, IGHM, ETS1, HROB, CCND2, TFDP1, ADCY2, IMPG1, KATNA1, COPS8, NPM1, PTPN21, IDUA, GMFB, RPN1, ITGB5, C2CD2, ABCD3, ANXA2P2,
CEP76, ENPP1, DTNA, KTN1, SFRP1, TJAP1, PREP, ANKRD27, KLF9, MAP7D3, STAMBP, DNMT1, GRK3, FSD1, NPR1, PRR14L, COL4A3, MAPKBP1, CRTAP, ERLIN1, CD47, HMBS, OXA1L, OXCT1, SCYL3

Down-regulated or lower (80):
- HBB (hemoglobin subunit beta)
- DLEC1 (DLEC1 cilia and flagella associated protein)
- SKIC2 (SKI2 subunit of superkiller complex)
- ARHGAP33 (Rho GTPase activating protein 33)
- AKR1C1 (aldo-keto reductase family 1 member C1)
- CCL5 (C-C motif chemokine ligand 5)
- EGR1 (early growth response 1)
- EHD1 (EH domain containing 1)
- SCRN1 (secernin 1)
- CASKIN2 (CASK interacting protein 2)
- ABCC3 (ATP binding cassette subfamily C member 3)
- FOLH1 (folate hydrolase 1)
- GOSR2 (golgi SNAP receptor complex member 2)
- BRCA2 (BRCA2 DNA repair associated)
- TMEM267 (transmembrane protein 267)
- CALCRL (calcitonin receptor like receptor)
- H4C4 (H4 clustered histone 4)
- BNC2 (basonuclin zinc finger protein 2)
- ASGR2 (asialoglycoprotein receptor 2)
- MROH9 (maestro heat like repeat family member 9)
- SOX11 (SRY-box transcription factor 11)
- TNIP1 (TNFAIP3 interacting protein 1)
- EID1 (EP300 interacting inhibitor of differentiation 1)
- CNOT4 (CCR4-NOT transcription complex subunit 4)
- CTNND1 (catenin delta 1)
- COBLL1 (cordon-bleu WH2 repeat protein like 1)
- GNAS (GNAS complex locus)
- BCLAF1 (BCL2 associated transcription factor 1)
- AKTIP (AKT interacting protein)
- COCH (cochlin)
- DEXI (Dexi homolog)
- ATF4 (activating transcription factor 4)
- RUVBL1 (RuvB like AAA ATPase 1)
- ZNF821 (zinc finger protein 821)
- CTTN (cortactin)
- ABHD5 (abhydrolase domain containing 5, lysophosphatidic acid acyltransferase)
- FNDC4 (fibronectin type III domain containing 4)
- ARPC2 (actin related protein 2/3 complex subunit 2)
- GH1 (growth hormone 1)
- KDELR2 (KDEL endoplasmic reticulum protein retention receptor 2)
- ARHGAP35 (Rho GTPase activating protein 35)
- BCL2L10 (BCL2 like 10)
- RPL18 (ribosomal protein L18)
- DPF2 (double PHD fingers 2)
- BABAM2 (BRISC and BRCA1 A complex member 2)
- CEP72 (centrosomal protein 72)
- EHD2 (EH domain containing 2)
- CCDC91 (coiled-coil domain containing 91)
- EPS15 (epidermal growth factor receptor pathway substrate 15)
- EPB41L1 (erythrocyte membrane protein band 4.1 like 1)
- CEP85 (centrosomal protein 85)
- NUP133 (nucleoporin 133)
- FKBP14 (FKBP prolyl isomerase 14)
- URI1 (URI1 prefoldin like chaperone)
- B3GALT1 (beta-1,3-galactosyltransferase 1)
- ERGIC3 (ERGIC and golgi 3)
- ATP8B4 (ATPase phospholipid transporting 8B4 (putative))
- ARHGAP15 (Rho GTPase activating protein 15)
- ERAP1 (endoplasmic reticulum aminopeptidase 1)
- EHMT1 (euchromatic histone lysine methyltransferase 1)
- DHX29 (DExH-box helicase 29)
- NXT1 (nuclear transport factor 2 like export factor 1)
- SMNDC1 (survival motor neuron domain containing 1)
- GPATCH8 (G-patch domain containing 8)
- ADRB1 (adrenoceptor beta 1)
- CREBBP (CREB binding lysine acetyltransferase)
- GLRX (glutaredoxin)
- ACRV1 (acrosomal vesicle protein 1)
- PLXNA1 (plexin A1)
- XBP1 (X-box binding protein 1)
- DEPDC1 (DEP domain containing 1)
- APOC4 (apolipoprotein C4)
- H2AX (H2A.X variant histone)
- CARHSP1 (calcium regulated heat stable protein 1)
- KCNJ12 (potassium inwardly rectifying channel subfamily J member 12)
- CALM1 (calmodulin 1)
- ATP5PO (ATP synthase peripheral stalk subunit OSCP)
- CPNE6 (copine 6)
- NOLC1 (nucleolar and coiled-body phosphoprotein 1)
- CTSH (cathepsin H)
